# CPC014 SKB 24H-1391-0741-10.0

Organism: Homo sapiens
Source: Enrichr library LINCS L1000 Chem Pert
Set type: genes differentially expressed after treatment with a drug or compound
Resource: https://clue.io/

Up-regulated or higher (21):
- CHIC2 (cysteine rich hydrophobic domain 2)
- CNPPD1 (cyclin Pas1/PHO80 domain containing 1)
- FAM120A (family with sequence similarity 120 member A)
- NOP14-AS1 (NOP14 antisense RNA 1)
- APOOL (apolipoprotein O like)
- KAZN (kazrin, periplakin interacting protein)
- AMDHD2 (amidohydrolase domain containing 2)
- CYP4F11 (cytochrome P450 family 4 subfamily F member 11)
- TRPM3 (transient receptor potential cation channel subfamily M member 3)
- ASGR2 (asialoglycoprotein receptor 2)
- RALGDS (ral guanine nucleotide dissociation stimulator)
- FGFR2 (fibroblast growth factor receptor 2)
- GLP2R (glucagon like peptide 2 receptor)
- BRCA2 (BRCA2 DNA repair associated)
- AOX1 (aldehyde oxidase 1)
- PMM2 (phosphomannomutase 2)
- CCND1 (cyclin D1)
- CEP83 (centrosomal protein 83)
- CHMP6 (charged multivesicular body protein 6)
- APOE (apolipoprotein E)
- ATP9A (ATPase phospholipid transporting 9A)

Down-regulated or lower (34):
- APMAP (adipocyte plasma membrane associated protein)
- ASRGL1 (asparaginase and isoaspartyl peptidase 1)
- CALU (calumenin)
- CCL18 (C-C motif chemokine ligand 18)
- CCND2 (cyclin D2)
- CD86 (CD86 molecule)
- CD8A (CD8 subunit alpha)
- CDC14B (cell division cycle 14B)
- CDK10 (cyclin dependent kinase 10)
- CEP104 (centrosomal protein 104)
- CEP57 (centrosomal protein 57)
- CNPPD1 (cyclin Pas1/PHO80 domain containing 1)
- CST8 (cystatin 8)
- CUL9 (cullin 9)
- ECEL1 (endothelin converting enzyme like 1)
- ENPP1 (ectonucleotide pyrophosphatase/phosphodiesterase 1)
- GAPDH (glyceraldehyde-3-phosphate dehydrogenase)
- KRAS (KRas proto-oncogene, GTPase)
- LOX (lysyl oxidase)
- MAP2K2 (mitogen-activated protein kinase kinase 2)
- MARS1 (methionyl-tRNA synthetase 1)
- MBNL1 (muscleblind like splicing regulator 1)
- MEIS3P1 (Meis homeobox 3 pseudogene 1)
- MTMR7 (myotubularin related protein 7)
- NBR1 (NBR1 autophagy cargo receptor)
- NCR3 (natural cytotoxicity triggering receptor 3)
- NOX4 (NADPH oxidase 4)
- PAPPA2 (pappalysin 2)
- PNLIPRP2 (pancreatic lipase related protein 2 (gene/pseudogene))
- PSORS1C2 (psoriasis susceptibility 1 candidate 2)
- TM4SF1 (transmembrane 4 L six family member 1)
- TMEM230 (transmembrane protein 230)
- TRIM38 (tripartite motif containing 38)
- VAMP1 (vesicle associated membrane protein 1)
